Perturbed factor: CHCHD3 (DataSet_04_071)
Species: Homo sapiens
Database: KnockTF
Method: differential expression after knockdown or knockout of a transcription factor or cofactor; direction is not given

Most changed genes, in the source's order (500):
APOC2, RNF112, RAPSN, LY6G6D, KANK3, ABI3BP, NHSL1, KIF12, KIF25, CAMK2D, CD34, SERF1A, NECAB2, ANKRD30A, PLXNA4, MRO, CTSW, TNS3, POM121L2, ZNF610, MAP3K13, BCL11A, GRIA2, GGN, CRIP1,
GNLY, AMN, SDC2, SCN5A, ECE2, CD160, CDH15, SACK1E, TMEM132A, SLC8A2, GSTM5, SLC5A10, PPP1R3A, PDE1C, PCLO, POPDC2, SLC4A9, ABCA10, FAM153A, TMEM106A, CLEC4M, DOCK10, FBN3, ADAM28, AGBL2,
GPR4, SMAD9, ADAP2, OSM, PPP4R4, CYP4X1, VSIG8, OR1F1, TEKT3, RGS18, GRM7, ITIH4, IKZF2, SIDT1, RUNDC3B, ITK, APC2, NRP2, GDPD2, LGI2, MAGED4, ACTC1, TMPRSS11B, AGBL4, ELAVL3,
YBX2, CACNB4, WDR49, TNC, ALDH8A1, GLDC, BHLHA15, ARSI, ST6GALNAC3, CNGB1, SEC16B, HLA-L, PROM2, MMP23B, ARX, NINL, SRPX2, PLA2G4A, MDH1B, MMRN1, LYPD5, ZNF843, SIRPA, ZNF516, ISL1,
LILRB4, EYS, OR13A1, CBLN1, ACSM2B, ETV7, CNTNAP4, HIVEP2, H2BC3, IGFL2, TBC1D3C, PAG1, PCDHB4, SERPIND1, CHRNA2, GDF1, TRPM1, ILDR1, ROBO4, ADAMTS1, RANBP3L, CAGE1, MYO1H, DNAJB13, FBXW10B,
PCBP3, ARTN, MOGAT3, KLF2, CDO1, PRDM12, CES5A, A2M, SBSN, LINC03124, ADCY2, NRN1, HAS1, S100A5, PON3, PARP8, MOV10L1, ANGPTL6, CYTH4, RSPO4, GBP1, GLT8D2, HOXC13, PRAM1, ANK2,
KCNJ16, PFKFB1, RIMKLA, LCK, OR51M1, KLHL33, TMEM105, ZNF727, FCGBP, SSTR3, PADI4, H4C12, DZIP1, ZNF470, SAMD11, RASL10A, ABCG4, INCA1, SEMA3C, TGFB2, NPR3, PLEKHG1, AGAP2, DMRTC2, SUSD4,
GPT, HSPB7, C2orf72, LILRA4, ARK2C, MPZL2, RAB43, DISP2, ARHGEF17, GARIN1B, MCTP1, LYNX1, PCSK1N, ENTPD8, KCNQ5, WFS1, ANKRD44, IGSF9, CYP2D6, ANKRD7, PTPRZ1, IFIT2, ACE2, MSI1, CHST5,
PAQR5, EMILIN1, MARVELD3, SLC13A5, IL17RD, PNLDC1, MCOLN2, CLSTN2, XIRP2, SYNPO2, BRSK2, NCCRP1, CTSE, ZSCAN5B, LOC284788, LTA, PALM2AKAP2, GTF2A1L, CD79A, DUOX2, ACTA1, TDRD6, MYT1, TSHR, IGF2,
DNAAF11, LRRC32, IL7R, AQP6, CALCA, DMGDH, FRMD4B, SUGT1P3, DRD4, MUSTN1, MASP2, CYP46A1, TG, RASGRF1, CAMK2A, NID2, ITGA6, GBP3, GADD45G, GATA5, ATP1A4, SLC39A5, SH3RF2, PLXDC1, TAS1R1,
MAGEA11, CYP2A7, VGLL3, NFAM1, MYCT1, UPK1A, ACSBG2, TMTC1, DOCK5, SGCB, HAP1, DPYD, EDA, HUS1B, TMEM92, LTBP2, WFDC3, CACNA2D4, SLC25A48, IL24, RGMB, AIM2, SLC67A1-AS, MGAT4A, WNT16,
CEACAM1, MYO3A, H2BW2, RASAL3, SLC1A2, HSD11B1, FGF23, SACK1C, SMO, MTUS1, TRPC4, GIMAP6, NR5A1, CYP1A1, ABCG8, AHSG, TMPRSS15, HPD, DZIP1L, CCDC42, SLC25A34, CRYBA2, FBLN2, ABLIM2, MAP9,
RET, C8orf74, SLC26A9, TRAM1L1, UCP3, CASC2, TPPP2, TNFSF15, HHIPL1, CCDC87, NPB, LCN12, LEMD1, OTUD6A, TMEM207, ZFP2, SP5, ADAT3, GPX5, TCF24, FER1L4, ALDH7A1, APOA4, SCNN1D, ACP3,
CPA4, PIK3R5, AKR1B10, ADCY9, PLA2G4C, SCML1, GHRHR, TNFRSF11A, TAGLN3, OLFML2B, TTC9B, PRB3, SYNE1, TBC1D30, ANKRD18A, CDK14, IL33R, ADAMTS17, FAM90A1, PGA5, SPINK1, VASH2, ZNF98, DNAI4, KLHDC7B,
FAM50B, LOC440028, TGM5, GDAP1, COMP, RASAL1, WWC1, F3, C4BPB, BBOX1, SLCO1B1, ZMYND15, NPHP1, LRRTM2, ABCA9, FGD5, SLC28A1, TIMP4, CILP2, ITGA2, CMTM5, SGSM1, BTNL3, GPRC6A, ZNF667,
EPS8L3, COL5A2, SLC7A5P1, AKAP4, SH3RF1, WWTR1, OR52A1, ROPN1L, PYROXD2, SEMA3G, TMPRSS9, FOXD4L1, ZNF286B, CLU, F10, SCUBE2, DPEP1, CA14, CDA, SLC39A2, PRRX2, ABCA4, DGKI, TRIML2, ABCC6P1,
KISS1R, RAB33A, TDRD9, MMP25, GALNT3, RND3, CNGA4, FOLR2, SEMA3E, PDZD7, CAPNS2, PEDS1-UBE2V1, BACE2, CPNE9, GNG3, OR2AK2, RASL10B, H2AC19, GNGT1, GNAT2, SAMD3, TXK, NPM2, SNORA7A, ZNF221,
ZP1, SLFN11, STRC, EPB41L4A, SH3BP4, MYL11, DNAH10, FMN2, OSCP1, DBIL5P, SPMIP6, IER5L, CSGALNACT1, OLAH, RBMS2, ADARB1, ABCB5, SLAMF7, LMO3, ARHGEF5, MCOLN3, EPHA8, ADCYAP1R1, SLC26A3, TLL2,
SEPTIN3, SLA2, RIMS4, KLHL4, ATP6V0A4, HYAL4, PCDHB5, HRH2, HRG, KCNIP3, RHOU, NID1, TBX2, FMOD, CGNL1, USP6, SIGLEC9, RIPK3, CALY, MATN2, HSPA12B, ATP8A2, CABLES1, ADAMTS7, SORL1,
ZNF365, GNAL, MEP1B, GREB1L, CBLC, MMEL1, MYO10, GABRR1, IGFBP3, SLC5A12, ABTB3, GRM1, ZIC1, DISP1, CACNA1D, SLC34A2, CABP1, GRHL3, GOLGA6A, GFI1, ASB5, NPY1R, TUB, KCNJ4, NPNT
